Organism: Homo sapiens
Source: Harmonizome dataset LINCS L1000 CMAP Signatures of Differentially Expressed Genes for Small Molecules
Set type: small molecule perturbation
Association: gene-small molecule associations by differential expression of gene following small molecule perturbation
Measurement: gene expression by L1000 assay

Increased expression (69):
MAFF, FOS, JUNB, JUN, BCL6, ATP6V0B, MUC5B, KLF10, DES, H2BC8, CHST2, GADD45A, MATN2, RHOB, ZFP36, FOSB, TNFRSF21, PRAME, FOSL1, RGS1, DLK1, PCP4, ATF3, DUSP1, CCN2,
NR4A1, KLF2, DUSP6, CYTIP, LYZ, DUSP5, TCIRG1, SLC2A3, CD52, MCTP1, BHLHE40, COQ8A, IER2, PPP1R15A, PHLDA1, LTB, COL6A3, FHL1, TXNIP, HMOX1, SERPINA1, CYP1B1, CCN1, PRKCA, PLIN2,
JUND, GADD45B, CFD, FGFR3, EGR1, VCAN, SERPINF1, H3-3B, TNNT1, KLF6, GMPR, HES1, TUBA1A, H1-10, MMP7, TRIB1, CCL19, GDF15, SFRP1

Decreased expression (27):
PALLD, LIMCH1, COL4A5, LBH, ANXA3, NFIB, LPAR1, EFNB2, NAT1, YES1, COL3A1, TNFAIP6, IFI44L, SESN1, BMI1, PIK3R1, KRT17, ALOX5AP, KIF1B, PFN2, LAMP1, SLC39A6, GJA1, CCNG1, MFAP5,
CD44, TRIP6

Gene set: BRD-K98824517_-666_MCF7_6.0_h_10.0_um
